Organism: Homo sapiens
Source: Enrichr library HDSigDB Human 2021
Set type: gene signatures collected for Huntington's disease research
Resource: https://www.hdinhd.org/

Genes (10):
CHML, EGR1, GPCPD1, GRIN2A, LMBR1, MKKS, NGEF, PDE1A, REPS2, SLC16A6

Set: Genes Down-Regulated In HD Grade 2 Markers In Human Frontal Lobe (HG-U133B) GSE3790
Study: GSE3790
